Gene list: KCNJ15
Species: Homo sapiens
Database: Harmonizome dataset LINCS L1000 CMAP CRISPR Knockout Consensus Signatures
Description: potassium channel, inwardly rectifying subfamily J, member 15. Potassium channels are present in most mammalian cells, where they participate in a wide range of physiologic responses. The protein encoded by this gene is an integral membrane protein and inward-rectifier type potassium channel. The encoded protein has a greater tendency to allow potassium to flow into a cell rather than out of a cell. Eight transcript variants encoding the same protein have been found for this gene. [provided by RefSeq, Feb 2013] (NCBI Entrez Gene Database, 3772)
Link: https://ncbi.nlm.nih.gov/gene/3772
Set type: gene perturbation
Association: gene-gene associations by differential expression of gene A following perturbation of gene B
Measurement: gene expression by L1000 assay

Increased expression (249):
ADAMTS1, KRT19, HOPX, PDGFRA, DCN, TSPAN13, SERPINF1, CASP10, MMP7, RARRES1, C3, C1R, IL13RA2, C1S, PDLIM3, NPY1R, NR2F1, TCTA, CTSK, S100A8, ADIRF, CHRDL1, MAGEA3, PCNA, ACTA2,
KCNJ16, DNAJC12, PLTP, S100P, PRUNE2, TCIM, LAMB1, MGP, EDNRA, EEF1A2, PROM1, NNMT, FXYD3, SPINK2, TBX3, NID2, TFPI2, LPAR1, COL6A3, SNX10, SPON2, APOD, ADH1B, LAMA2, CEL,
NR2F2, RGS5, ABCA8, ALDH1A2, RGS4, SRGN, PCSK1, PCOLCE, ISLR, JAM3, CES1, FBLN5, CRISPLD2, INSM1, MS4A6A, S100A9, COLEC12, LUM, IGFBP4, CD302, LMO2, TYROBP, PLA2G2A, RAMP1, SERPINB6,
FRZB, ECM1, CD320, CD300A, AKR7A2, SSPN, KANK2, CHGB, AEBP1, PAMR1, GNG11, TGM2, TNFAIP6, GOLGA8H, BGN, CSRP1, BCHE, SERPINA3, TAGLN, SRPX, RSAD2, RELN, PDGFRL, TBX2, AKAP12,
TSPAN7, LCN2, COL6A2, GUCY1A1, MYH11, PI3, FHL1, VCAM1, MS4A4A, FEZ1, PTGIS, LY86, CX3CR1, DES, FBLN1, ECM2, TMEM176B, CDH11, ZFPM2, CYBA, IGFBP6, HSPB8, CLU, IFITM1, LHFPL6,
NRCAM, SAMD4A, AGTR1, OLFML3, C7, GPX3, STC1, PTPRN2, MAN1C1, SLA, LAMA4, ID4, FCGBP, CYP1A2, ADA, DEPP1, LDB2, PUDP, CPVL, CSTA, C2CD5, TAX1BP3, PTPRK, MFAP4, SIDT2,
MEIS1, RIN2, MGLL, PLAT, MLPH, SUV39H1, THBS2, CFI, INHBA, GAS1, TSPAN8, PTN, AHR, TFPI, HTR2B, LGALS3BP, CYP26B1, OPHN1, ELK3, KCNE4, CFB, RGL1, FXYD6, TRIB2, PDGFRB,
MX2, ARHGAP6, CCR1, DKK2, NUDT11, OLFM1, QDPR, GSTK1, HAMP, PEG3, SORD, SPRED2, C2, CYB5R3, FXYD1, PRKAR2B, ICAM2, SLPI, SMYD3, LRRC17, ZCCHC24, IRF6, FABP7, CD14, HERC5,
PRDX4, IRS2, SRPX2, IFI44, SPARCL1, SELENBP1, CD99, IGFBP5, CP, CRABP1, ASPN, TPPP3, DKK1, WWTR1, LY6E, TIMM17B, VCAN, MYH10, OGN, NEBL, GLCE, MB, PRR5, SLC39A8, ZEB2,
MANSC1, XAF1, PIP, EHD3, SKP2, GALNT14, TIMP1, MSR1, NKX2-2, APOBEC3G, RNASE6, FPR1, SLC44A4, CXCL14, NR0B1, TSPAN1, TSPAN12, CXCL6, VCL, AKAP7, GUSB, IGLL1, RNPS1, SCGB2A2

Decreased expression (250):
CA2, H1-0, SIRT3, ANXA3, LSM5, S100A10, PUF60, CD9, AUTS2, FZD5, NIBAN1, ADM, SLC16A1, SRSF1, GAB2, NAV2, BTG3, ARPP19, SOX9, UBE2E3, ITGA6, SUPV3L1, CD55, DAD1, MDFIC,
RAB38, EXOC5, PAK1, CAV2, CAB39, SERPINB9, CTSV, HPGD, HSPA4L, DSC1, FGFR1, CNN3, TNIK, LGR4, TCEA1, KIF14, PHLDA1, PKP2, HACD2, ZHX2, RAD23B, MET, LORICRIN, PDP1, MKI67,
RGCC, YME1L1, EPB41L4B, MCL1, ERBIN, TNFRSF12A, ARL5A, PLOD2, TEX10, MS4A3, FRS2, SPEN, ERC1, SPINK5, CCNC, GABRE, ELANE, CADM1, RCN2, BICD2, MAMLD1, PHACTR2, PHLDA2, TUBB2A, GNA13,
LRIG1, ARG1, WAC, MPPED2, STXBP6, PRKRA, SPTSSA, RAB4A, ARHGEF4, CDC50A, STIP1, CLDND1, IDH3A, KIF20A, CIAO3, CARD10, IRF4, PLEKHF2, ZNF750, HSPA1A, CIT, KPNA4, CORO1C, MRPS28, EIF6,
MTX2, ZC3H15, MRPL19, SOX11, PEG10, CALML5, TMEM259, KRT8, EREG, NPR3, MMP12, SH3YL1, RAD51C, RPRD1A, REEP5, HSPE1, ZNF281, PRSS8, PRG2, FMO5, SKIC8, NECTIN3, HRAS, GTF2I, GORASP2,
PRKCA, EZR, RAP2A, PAWR, UBXN7, MRPL13, CCDC86, ATAD2, ESRP1, CUL1, MAN2A1, CD151, CXCL13, ALDH2, FOSL1, PON2, CSF2RB, ERBB4, NEDD4, DEPTOR, PSMC3, FCER1A, EIF3J, C11orf58, PEA15,
ELL2, GTF2H1, FZD6, CELSR1, DNMBP, SLC31A2, GPR87, TLK1, DOCK9, RCHY1, DUSP14, RGS20, UBA5, CLNS1A, NAB2, ERF, CKS2, IDE, CEP55, MAPK6, SF3B1, NNT, SCARB2, FRY, GANAB,
ARMC1, KLK5, EEF1D, PFDN2, TAGLN2, LYST, ATP6V1H, UBE2V2, SERP1, AUH, CHD7, TLK2, ABHD4, AK4, ABR, HPS5, CCDC6, CTNNA1, HSPA9, GNAI3, CEMIP, CENPF, WNT5B, PPP3CA, DNAJA3,
ZMYND11, GABPB1, SGMS1, NAA15, UVRAG, ORC1, CXCL9, ECHDC1, LYPLA1, FOXD1, USP6NL, PTPN14, TM7SF2, RSL24D1, NDC1, GRAMD2B, SMYD2, COPS2, NUDT9, SS18, SULT1C2, PSMB5, PTGER3, MRPL36, MGAT4B,
SHOC2, LCE2B, SLC2A1, SCRIB, MYO6, GLUD2, FARSA, CLC, PRTN3, ZBTB17, MTF2, CREB5, ARNT2, FLNB, DAZAP2, KRT2, FOXG1, SNTB1, PON3, REC8, CDS1, ATP6V1D, KLF13, ATG5, ANKRD11
